Gene list: BRD-K15647573
Species: Homo sapiens
Database: Harmonizome dataset LINCS L1000 CMAP Chemical Perturbation Consensus Signatures
Set type: small molecule perturbation
Association: gene-small molecule associations by differential expression of gene following small molecule perturbation
Measurement: gene expression by L1000 assay

Increased expression (270):
RAB5IF, PARP11, BZW2, H2AC14, PVT1, DAP3, H4C7, SERPINB7, ATAD5, H2AC13, C3orf52, RAD52, ISOC1, MYO16, POLR3K, DECR1, WIF1, UTP6, TSPYL1, N4BP2L2, KITLG, LSM8, SPCS1, KDELR2, NEIL3,
TXNL4A, PGC, BMPR2, LYZL6, OR11A1, GABRA2, BZW1, NKX2-5, PDCD6, LLPH, PTGS2, DYNLT1, COQ6, ADPGK, EXOSC8, IL2, PRKAR2B, PARD6B, PAX3, IL4, ATP6V0B, DLX4, RAD51C, ADGRE1, CTLA4,
SFMBT1, POP4, PPP4R4, KRTAP2-4, RLN1, SIM2, VWA7, H4C1, CETN3, MED31, SRCAP, ZNF460, AP4E1, SLC25A30, SRSF7, RFC3, PI15, KCNA2, PCNP, GABPB1, CYP1A1, NAA11, SOCS2, CIDEA, NFYB,
HMGN1, CC2D2B, CALU, RNF114, TIMM22, BCAP29, RPL12, TMED10, STYK1, KRCC1, SERHL2, CLUHP3, HADHA, TSPAN3, PEX13, ABCA12, RHOA, NDC1, DNAH17, RCN2, H3C1, ACTL8, DUSP11, EXO1, TEDC2,
AVPR2, PPCS, COPS8, GALR1, ACTR5, PTENP1, H3-3B, NSUN3, KIF5C, ZNF440, ARF4, ZNF557, NPBWR2, COA1, FASTKD3, GGCT, PYGO1, IRX4, COG5, ATG12, CENPN, ETS1, RPAIN, CDC6, H1-1,
GDF9, KCNF1, SNX29, CHRNA5, NDUFAF5, CPAP, ZBTB33, OR2F2, LGI2, RAD51AP1, S100A4, LYPD3, DNA2, SS18L2, CENPA, KRT34, PPA2, RER1, MAGOHB, CDH7, COMMD10, MTX2, IFT52, PSMA2, METTL16,
FAM90A1, TMEM165, GEMIN2, LIN7A, UBE2A, EIF2S2, TPGS2, SDHB, EXOSC9, POLR2G, ARR3, GRIA1, TEX12, MIA, ACP1, AMBN, ALOX15B, FGF5, WNT3, RASGRF1, FAM76A, ILF2, PDYN, CCT5, GHRH,
PSME1, PDX1, SNX16, WDR76, FAT1, PFDN2, INSL5, OR7A17, CHCHD2, PPP1R2C, MPC2, RHOT1, NCBP1, SMC4, CHMP2B, WDHD1, ZNF613, CENPU, DPM1, DCK, MRPL42, S100P, EIF5A2, SEPHS2, RPL19,
UXS1, DKK1, PRIM2, EBNA1BP2, BMP7, DGCR6L, TRHR, EXOC6B, TRAIP, DKK2, APLP2, USP39, HIGD1A, SMPD3, MLH1, CYB561D2, HEXB, SEMA4F, GPR87, RPSA, GPD2, DCLRE1A, FOXD2, PSMA7, UBE2I,
ATP5F1E, GNL3, P2RY10, DYRK4, CAB39, KRT33A, RAN, RPL28, PAGE4, PMPCB, SAR1B, DHRS2, MRPL35, CENPQ, POM121L2, TLX3, POU6F2, BECN1, DLX2, ACTR2, PHEX, SLC5A7, CRHR2, SLC6A11, MGAT5,
DTYMK, SLBP, PKD2L2, MOB3B, NPTN, NDUFA2, IKZF3, COASY, ASB4, LIPF, NDUFAF3, NMT2, NIT2, TRIM14, GJA5, GRHPR, MRE11, PPAT, CNIH4, H2AC18

Decreased expression (198):
AGL, JUP, MYLK, DDAH2, PABPC4, FAM50B, PDGFRB, PLSCR4, PELI2, TADA2A, PPP1R11, LHPP, ANGPTL2, MOCS1, TNIP2, DUSP22, SPAG7, LRRC32, VASH1, MMP12, SAFB, PLPP3, KLF7, PTP4A3, TRIM29,
PPFIBP2, GRAMD4, GLG1, FAIM, LDLRAP1, ZNF395, DEPTOR, CBX7, APOL1, INSR, KHDRBS3, TRIB2, EPB41L3, DALRD3, TLE1, CDC42BPB, STS, RALGDS, UCP2, DVL3, CCND1, SERPING1, SATB1, SERPINB1, FAM13A,
GALNT2, HOMER2, SERPINF2, RYBP, H6PD, WWOX, TRIOBP, DENND2B, MED13, WDR45, DUSP5, LDLRAD4, CCDC22, SOX2, ECHDC2, ARHGAP22, CHD9, BAZ2A, SRPRB, RTL8C, TNS3, TMEM176A, SUN2, FLOT1, CRTC3,
JUND, NELFA, SMURF1, NID2, AVIL, CLIP3, SETD1B, PRAF2, NFASC, TENM4, APPBP2, INPP4A, SMARCD1, EFNB2, RGS5, POU2AF1, MPST, SLC2A6, SPRED2, PLCB4, TXLNA, LZTR1, RNF220, KAT6B, DEPP1,
ARID1A, PRR5, ANKRD6, GPI, MAN1C1, ARID3A, ISYNA1, BIN1, ZC3HAV1, FNDC3B, GPKOW, CSNK1E, PLOD3, TSC2, TLN2, DNAJB2, RUSC1, VPREB1, GARRE1, SVIL, CPSF4, KLHL3, STAP2, KLF12, EDNRB,
NINJ2, TOM1, NMRK1, CLDN5, ORAI3, SCMH1, WDR59, KCTD3, RCBTB2, ELL, NOTCH3, PER3, LASP1, MAP2K2, TFEB, TGFB1I1, PLEKHO2, CUTA, HIVEP2, RBPMS, DACT1, PITX2, ADD1, BAZ1B, MACF1,
EVI5, PCBD1, CDK14, ELMO1, ST6GAL1, SPSB1, SNX7, SLC27A3, KCNJ2, ALPK3, SPRY2, SLC38A10, TLE5, JAM3, ZMIZ1, PRKD2, KCNS3, RRP8, SETBP1, RCAN2, MAP3K4, ABLIM1, ZBTB7A, DST, CTIF,
CYRIA, OS9, TRIT1, GDPD5, ZNF302, P2RY13, COL15A1, TCF20, RIMBP2, TP53BP1, SOWAHC, INTS3, CCDC81, MNT, QPRT, CPQ, TCF7, SH3PXD2A, THRA, CACTIN, CRY2, FAM168A, VPS52
